N-METHYLFORMAMIDE 31254 rat GSE5509 sample 3570
Rattus norvegicus, Enrichr library Drug Perturbations from GEO

Study: GSE5509
Set type: genes differentially expressed after treatment with a drug or compound
Resource: http://www.ncbi.nlm.nih.gov/geo/

Up-regulated or higher (283):
Abcb1b, Abcc2, Abcc3, Acaa1b, Acaa2, Acad11, Acot4, Acsl4, Acsm2, Actg1, Acy1, Adh1c, Akr1a1, Akr1b7, Akr1b15, Akr1d1, Akr7a3, Aldh1a1, Aldh1a7, Aldh1l1, Aldoa, Aox1, Aprt, Arf4, Arg1,
Blvrb, Bnip3, Bst2, Btf3, C1qbp, Calr, Cavin3, Cct2, Cct3, Cct4, Cd63, Cdk2ap2, Ces1c, Chchd10, Cmbl, Cnbp, Ctsl, Cxcl1, Cyb5a, Cyp2c12, Dao, Dap, Ddost, Decr1, Dstn,
Ech1, Eci1, Eef1a1, Eef1b2, Eef1g, Eef2, Egr1, Eif3g, Eif3m, Eif5a, Ephx1, Esd, Etfa, Fam120a, Fau, Fkbp11, Fmo5, Ftcd, Fth1, Ftl1, Galk1, Gclm, Gde1, Ghitm, Gpnmb,
Grina, Gsr, Gsta1, Gsta3, Gsta4, Gsta5, Gstm1, Gsto1, Gstp1, Gstt3, Hadhb, Hamp, Herpud1, Hmgn1, Hprt1, Hsd17b11, Hsdl2, Hsp90aa1, Hsp90ab1, Hsp90b1, Hspa5, Hspa8, Hspa9, Hspb1, Hspd1,
Hspe1, Ifi27l2a, Igfbp1, Isyna1, Ivns1abp, Kng2, Krt18, Krt8, Lamtor2, Lbp, Eef1a1l2, LOC100360491, LOC100360828, LOC100361467, LOC100362049, LOC100363838, Ilrun, Rpl37a-ps12, Rps2-ps42, Manf, Map1lc3b, Mfsd2a, Mgst2, Morf4l2, Mt1a,
Mt2, Naca, Nhp2, Nme2, Npm1, Nqo1, Nucleolin, Orm1, P4hb, Pabpc1, Pdcd5, Pdia3, Pdia4, Pdia6, Pfn1, Pgrmc1, Pla2g12a, Pold4, Pomp, Ppia, Ppib, Prdx1, Prdx5, Prdx6, Psma6,
Psmb4, Psmd2, Psmd6, Ptges3, Ptgr1, Rab30, Rack1, Ran, Rbm3, Rbp4, Reep6, Rexo2, Rab5if, Rpl8l1, Rpl10, Rpl10a, Rpl11, Rpl12, Rpl13a, Rpl15, Rpl17, Rpl18, Rpl18a, Rpl19, Rpl21,
Rpl22, Rpl22l1, Rpl23, Rpl23a, Rpl24, Rpl26, Rpl27, Rpl27a, Rpl28, Rpl29, Rpl3, Rpl30, Rpl31, Rpl32, Rpl34, Rpl35, Rpl36, Rpl36a, Rpl37, Rpl38, Rpl4, Rpl41, Rpl5, Rpl6, Rpl7,
Rpl7a, Rpl8, Rpl9, Rplp0, Rplp1, Rpn1, Rps10, Rps11, Rps12, Rps14, Rps15, Rps15a, Rps16, Rps17, Rps18, Rps19, Rps2, Rps20, Rps21, Rps23, Rps24, Rps25, Rps26, Rps27, Rps27a,
Rps28, Rps29, Rps3, Rps3a, Rps4x, Rps5, Rps6, Rps7, Rps8, Rps9, Rpsa, S100a10, Sat1, Sdc4, Sdf2l1, Sdhc, Sec61g, Selenbp1, Serbp1, Serpina1, Skp1, Slc17a1, Slc17a3, Slc20a1, Slc25a3,
Slc25a39, Slc25a5, Slc27a2, Slc22a18, Snrpd2, Snx3, Sqor, Taldo1, Tat, Tcp1, Timm13, Tmed2, Tmem14c, Tmem150a, Tmem205, Tpi1, Tpt1, Tuba1c, Tuba4a, Tubb4b, Txn1, Uba52, Ugdh, Ugp2, Ugt1a7c,
Ugt2b1, Ugt2b15, UGT2B17, Upb1, Uqcrfs1, Ybx1, Ywhae, Zwint

Down-regulated or lower (317):
Agxt2 C4bpa Itih2 Cd164 Apoa2 Apom Alad Alas1 Coxfa4 Uqcrb Serpina6 Nit2 Cyp2c11 Fbp1 Ugt2b Hadh F9 Fads1 Dgat2 Sult1e1 Hao1 Cyp4f1 Dhtkd1 Prkab1 Slco2a1
Obp3 Agmo Aldh4a1 Mtarc1 Mbl2 Otc Ivd Itih4 Rgn Igf1 HBA1 Khk Rdh7 Cfh Bphl Clec4f Psmb8 Dcaf11 A1I3 Acss2 Ambp Oaz1 Acsm1 Adtrp Ifi27
Bhmt Pfkfb1 Cpb2 Azgp1 Bhmt2 Cyp2c6 Proc Fabp1 Oaf LOC683399 Lcmt1 Cyp1a2 Csad Igfals Ccl6 Nupr1 Serpina3m C5 Apmap Tecr Cideb Nnt Hsd11b1 Abcc6 Hgfac
Cxcl12 Serping1 Pccb Ghr Glud1 Rcan1 Tmem140 Apoc2 Aqp9 Crip2 Pklr Cyp2e1 Serpinf1 Amy1 Cox8a C8g Fgl1 Dhrs7 Errfi1 Scp2 Paqr9 Serpina3l Serpind1 Ubb Tkfc
Cyp2c13 Ctss Acox2 LOC680367 Asgr1 Cps1 F10 Pygl Ctsc Ca3 Akr1c1 Hsd17b13 Dpys Mid1ip1 Slc22a8 Hes6 Suox Coq8a Cth Sdc2 Plaat3 C8a Afm Cyp2b3 Rnase4
Hagh Cyp51 Osgin1 Itih3 Slc13a4 Mug1 Cyp2d2 Tspan7 Apcs Pon1 Apoc3 Aars1 Gckr Fads2 Abca8a Pon3 Ces1d Pzp2 Apoa5 Ppp1r3c Gnmt Fdps Cfi Stac3 Mgat4b
Serpinc1 Spink1 S1pr1 Dbi Ndufa1 Itih1 F2 Amacr Fmo1 Sema4g Lect2 Slc19a2 Prodh2 Adhfe1 Srd5a1 C8b C1s C6 Maob Fcna C4a Cyp2d1 Lcat Cyp8b1 Fabp7
Gpx1 Aldh2 Gpld1 Cpq Cyp3a2 Pc Gm2a Cyp2c22 Tm7sf2 Cyp2c7 Atp5mf mt-Nd2 Lipc Acsl5 Ctsh Slc22a7 Gstz1 Hhex Aldh1b1 RGD1309362 Cdo1 Col3a1 Gamt Fabp5 Serpina11
Tdo2 Ifitm1 Socs2 Fn1 Prdx4 Rarres1 Cyp7a1 Cyp3a18 Cfb Ly6e Asgr2 Serpina4 Bbox1 G6pc1 Xbp1 Mup4l1 Dpt Hsd17b6 Cox6c Npc2 Nfil3 Nsdhl Plg LOC259245 Mpc1
Slc22a30 Prxl2a Ethe1 Angptl4 Mgst3 Aass C9 LOC100910973 Amy2a3 Retsat Cyp2t1 Gulo Ndrg2 Acly Rup2 Hgd Insig2 Ebp mt-Co1 Vkorc1 Apoa4 Sdha Cbs Nr1h4 Cyp2b2
LOC100365106 Atp5f1a Hao2 Thrsp Rpp21 Apoa1 Phyh Pxmp2 Cyp3a23-3a1 Ctdsp2 Sult1a1 Apon Rarres2 Cyp2a2 SLCO1A2 Hsd3b5 Grhpr Ttr B2m Cyp4f4 Slc27a5 Acsl1 Serpina3c Gstp3 Rup2l1
Bckdhb Slc26a1 Pigr Pemt Oat Avpr1a F12 Elovl5 Fasn Cd81 Slco1b2 C4bpb Cyp2d3 C1qc H6pd Angptl3 Hbb-b1 Sult1c3 Hbb-bt mt-Cytb Smim14 Aldh7a1 Agt Mims2 Kynu
Scd Spp2 Tmsb4x Tmem176a Wfdc2 Slc10a1 Vtn Apoh Etfb Ang Ccdc80 Inhca LOC501038 Ttyh2 Ubc Gstm7 Hba-a3
